CPC014 MCF7 6H-s1142-10.0
Homo sapiens, Enrichr library LINCS L1000 Chem Pert

Set type: genes differentially expressed after treatment with a drug or compound
Resource: https://clue.io/

Up-regulated or higher (59):
- ESR1 (estrogen receptor 1)
- PRCP (prolylcarboxypeptidase)
- CYP1A2 (cytochrome P450 family 1 subfamily A member 2)
- UBE2C (ubiquitin conjugating enzyme E2 C)
- KRT5 (keratin 5)
- HOMER2 (homer scaffold protein 2)
- MELK (maternal embryonic leucine zipper kinase)
- PATZ1 (POZ/BTB and AT hook containing zinc finger 1)
- PTK2B (protein tyrosine kinase 2 beta)
- MBNL1 (muscleblind like splicing regulator 1)
- CAPN10 (calpain 10)
- CCDC59 (coiled-coil domain containing 59)
- DPT (dermatopontin)
- SMYD3 (SET and MYND domain containing 3)
- CLU (clusterin)
- FAM50A (family with sequence similarity 50 member A)
- JPT2 (Jupiter microtubule associated homolog 2)
- HSP90B1 (heat shock protein 90 beta family member 1)
- SPEN (spen family transcriptional repressor)
- FOXF1 (forkhead box F1)
- C5 (complement C5)
- OGFRL1 (opioid growth factor receptor like 1)
- CACNG5 (calcium voltage-gated channel auxiliary subunit gamma 5)
- KDM4A (lysine demethylase 4A)
- CCND2 (cyclin D2)
- CCDC30 (coiled-coil domain containing 30)
- ARHGAP28 (Rho GTPase activating protein 28)
- CCL25 (C-C motif chemokine ligand 25)
- DGCR11 (DiGeorge syndrome critical region gene 11)
- EFNB1 (ephrin B1)
- RNF34 (ring finger protein 34)
- REEP5 (receptor accessory protein 5)
- C11orf71 (chromosome 11 open reading frame 71)
- SMNDC1 (survival motor neuron domain containing 1)
- MIA2 (MIA SH3 domain ER export factor 2)
- NOX1 (NADPH oxidase 1)
- ADH5 (alcohol dehydrogenase 5 (class III), chi polypeptide)
- NEMP1 (nuclear envelope integral membrane protein 1)
- CRB1 (crumbs cell polarity complex component 1)
- ASB6 (ankyrin repeat and SOCS box containing 6)
- RTN3 (reticulon 3)
- HNF4G (hepatocyte nuclear factor 4 gamma)
- DICER1 (dicer 1, ribonuclease III)
- RPA2 (replication protein A2)
- BAP1 (BRCA1 associated deubiquitinase 1)
- HSPH1 (heat shock protein family H (Hsp110) member 1)
- CFH (complement factor H)
- ARHGAP12 (Rho GTPase activating protein 12)
- KIRREL1 (kirre like nephrin family adhesion molecule 1)
- LAP3 (leucine aminopeptidase 3)
- AASS (aminoadipate-semialdehyde synthase)
- DLGAP1 (DLG associated protein 1)
- ENSA (endosulfine alpha)
- UBQLN2 (ubiquilin 2)
- ETV2 (ETS variant transcription factor 2)
- CEP68 (centrosomal protein 68)
- CNTN1 (contactin 1)
- ADCYAP1 (adenylate cyclase activating polypeptide 1)
- ZNF586 (zinc finger protein 586)

Down-regulated or lower (32):
FAM13A, CCDC40, CTNNA1, NR3C2, KXD1, NOSIP, ERC2-IT1, ATG9A, CNIH1, GAR1, CALU, EGFR, CRYZ, DNAJB12, MYDGF, MNAT1, CDC25B, CREB3L1, ESRRA, DNAH3, EHMT1, ELAVL1, COPB2, DPM3, CERS4,
ACAA1, ADAMTS7, ALDOB, RFC2, APRT, HCK, CCDC33
